# BRD-K77987382_-666_A375_6.0_h_10.0_um

Organism: Homo sapiens
Source: Harmonizome dataset LINCS L1000 CMAP Signatures of Differentially Expressed Genes for Small Molecules
Set type: small molecule perturbation
Association: gene-small molecule associations by differential expression of gene following small molecule perturbation
Measurement: gene expression by L1000 assay

Increased expression (23):
1060P11.3 ARHGAP29 CAV1 CCN2 FGFR2 FHL2 GADD45B GAS6 HLA-DQA1 JUN MAFF MT1E MTMR11 MYO1D NEB NT5E OPTN RGS2 RHOB TFAP2B TFF1 XIST ZFP36L2

Decreased expression (19):
AUTS2, CDKN1B, CSRP2, DDIT4, EDNRB, ETV1, GPM6B, HES1, HEY1, HMOX1, HOXA5, HSPA1A, IER3, IMPA2, MARCKSL1, MLEC, MLLT11, NRCAM, PIR
